TIRAP
Homo sapiens, Harmonizome dataset CM4AI KOLF21J CRISPRi Gene Perturbation Atlas

toll-interleukin 1 receptor (TIR) domain containing adaptor protein. The innate immune system recognizes microbial pathogens through Toll-like receptors (TLRs), which identify pathogen-associated molecular patterns. Different TLRs recognize different pathogen-associated molecular patterns and all TLRs have a Toll-interleukin 1 receptor (TIR) domain, which is responsible for signal transduction. The protein encoded by this gene is a TIR adaptor protein involved in the TLR4 signaling pathway of the immune system. It activates NF-kappa-B, MAPK1, MAPK3 and JNK, which then results in cytokine secretion and the inflammatory response. Alternative splicing of this gene results in several transcript variants; however, not all variants have been fully described. [provided by RefSeq, Jul 2008] (NCBI Entrez Gene Database, 114609)

Set type: gene perturbation
Association: gene-gene perturbation associations by differential expression of gene A following perturbation of gene B
Measurement: gene expression by RNA-seq

Increased expression (259):
SLC5A9, PTPN6, LRRC38, TTLL2, TUBB, ACRBP, FAM186A, TNC, NUTM2D, UGT1A8, ZNF98, SYCP1, NTRK2, CROCC, C18orf63, OR56A4, RNF7, POPDC2, SDR42E2, LDLRAD2, LHX1, CFAP141, GPR78, CPNE8-AS1, BTBD16,
PABPC1L2A, TAL2, RRAD, TXNDC8, OR2B6, IZUMO3, HES4, PMCH, AKR1C2, KCNMB4, DDX53, ALOX15, SLC46A2, IGFL3, GNLY, SPINK4, AZGP1, UMOD, GJB3, CSNK2A3, FAM9B, GPR101, TRIM15, CORO6, VCX,
CBLIF, HMX1, KDM5A, COL15A1, CCDC38, KCNJ8, SULT1A4, ABCA4, TNFSF10, NMUR2, MYCT1, FAM181A, CPSF2, GYS2, SLC26A4, SPMIP1, CLDN14, ALX3, PLN, RD3, SDR16C5, MROH5, CCDC88C, GDF6, SLC68A1,
PPM1M, SPATS1, ASDURF, SMIM41, SMIM32, FAM240A, CFAP97D2, CD8B2, H4C3, SEPTIN12, TENT5D, MPIG6B, JAML, CCN6, RBM44, SAA4, ATP13A5, DDX43, PRB1, SRL, SBK2, ABCC3, NAPSA, SPOCK2, TXLNB,
NKAPL, LOC124905976, ARL5C, PCDHB11, MS4A13, CLDN23, CCR9, FOXI2, C1QL4, ZIC4, CATSPER3, AXDND1, DAO, CHRD, ASB15, SPATA4, DNAJB13, SOWAHA, ANKRD53, SOSTDC1, SLC17A8, RIPPLY2, ERICH4, NOL4L, TPPP3,
SMIM17, SMYD1, GSTA1, HTR2A, MORN5, FNDC5, GFI1B, MYF5, CCL27, DAAM1, LCT, CRHR1, DEFB107B, LCN2, LCN1, F11, MKRN3, ENTPD3, C16orf78, LMOD2, BCO1, RGSL1, GP2, SHOX2, TTC16,
SLC22A24, EFCAB9, PPP1R14D, POM121, CRHBP, TEX26, SEZ6L, UPK1A, GPRC5D, AMDHD1, NELL1, SYTL1, C11orf91, GCNT4, TMEM88, LPA, NLRP6, SNAI2, NLRP14, GRM6, NRSN1, EYA4, CD226, CACNG3, NLRP1,
SMPD3, ETV3L, POTEJ, PENK, AMER2, VTCN1, DDX4, NT5C1B, PRRX1, KIF4A, ZMYND12, CTSW, CTSS, ITPKA, CNR2, CYP2D6, SH2D1B, SLC38A3, APOL6, TLN1, LRRC8A, KRT7, CMKLR1, BMP8A, SMYD5,
GMCL1, LRFN4, CCDC28B, WEE1, ORAI3, HSBP1L1, GHRHR, RRM2, ABCC4, LSM3, ZNF322, NSG2, CNTNAP1, SPMIP2, MYEF2, TMEM221, MUC16, PTK2B, PLCD3, ZNF593, ARV1, PCNP, NID1, COPS7B, KPNA3,
SRSF12, ZFAND6, RECQL5, KCNK6, SUMO1, ATF7IP2, PAICS, FAH, FAM227A, FAM133B, PTPRS, L3MBTL2, VDAC2, WDR55, NUDT19, RPL36, ZNF461, NUDT12, NPM3, ZBED5, SEC24C, PTPRQ, IGFBP5, DCAF16, LZTR1,
GTF2F1, TAFA5, PACSIN2, PTP4A2, CLBA1, SYN1, SHTN1, TRUB2, CCDC106

Decreased expression (129):
SLC5A11, C3orf18, TPRG1, ADAM28, NME8, SLC25A45, TNFSF13, CASP4, PAPPA2, KDM6B, C17orf100, ZNF559, GCC1, HLA-DRB1, TPH2, POPDC3, LTB4R, NTNG2, COL12A1, CCDC169, PCDHB4, BTN1A1, OVOL1, FCSK, MUSTN1,
ARMC2, NOXA1, C1QTNF2, NHLRC1, CKM, RHOXF1, WSCD2, TMEM229A, SIX2, COL4A3, MIMS1, C7orf25, SLC6A2, AKAP14, SLC46A3, SAXO4, MYCN, JMJD4, PLAC9, KRTAP5-11, MAOB, METRN, RAB40A, TLL2, DACT2,
TUBA8, CERCAM, SPOP, FZD1, SPATC1, HHIPL1, ALDH6A1, SNX13, CIT, LMF2, WHRN, ZNF521, RPL4, CDH12, OLFM3, SRSF5, GAL3ST4, NDUFS7, FAM131B, BBLN, EGF, YWHAQ, TAS2R20, CORO1A, TBL1X,
TMEM237, SCG5, CXXC5, THBS4, ZBTB20, SNW1, CCDC50, CAB39, GPD2, KSR1, VDR, DCAF1, CXCL5, ELOVL7, GDAP2, IRAK1, CDCA3, ZNF57, GPATCH4, TSPAN10, TMEM26, NAA35, DERA, TINCR, NECAB2,
KLF8, USP54, DNM1L, SMOC2, MTFR1, SLC4A2, MEGF11, MAPK8, ZNF678, KIF26A, CRAMP1, OBI1, SRRM3, PLCB4, ZHX1, DOP1A, E2F5, STC2, GLRX3, SIMC1, TM9SF2, SNIP1, AATF, HMGCL, DYNLT2,
COQ7, TENM2, FADS3, WDR19
